Silenced gene: CDC42EP1
Species: Homo sapiens
Database: CM4AI KOLF21J CRISPRi Gene Perturbation Atlas, Harmonizome

Up-regulated genes (217):
AADACL3, ACP7, ADCY4, ADCYAP1, ADRA1B, ADRB2, ALPG, ANKRD2, ARHGAP20, ARPP19, ATP23, AVPR1B, C10orf105, C11orf96, C1QTNF12, CA12, CARD9, CBLN3, CBX8, CCDC200, CCDC70, CCDC87, CD34, CDX2, CES2,
CFAP65, CFAP73, CGRRF1, CHI3L2, CHIA, CHKB, CHTF8, CLEC14A, CLEC20A, COASY, COG1, COL6A5, CPB1, CPN2, CRYBB3, CSF1R, CTXN3, CXCL11, CYP27B1, CYP2E1, DHRS1, DLD, DLK2, DNAJC8, DRC11L,
DUSP23, DZIP3, E2F1, EGFLAM, EIF2S3B, EPN3, EVPLL, EXTL1, EZHIP, FAM219B, FCER1G, FETUB, FGF17, FOXO6, FPR1, GATA3, GLT6D1, GNAT2, GNG13, GOLGA6C, GOLGA7B, GP1BB, GPR150, GRID1, H2BC4,
H3C13, HHATL, HLA-DRB5, HORMAD1, HOXC5, HS3ST6, IFNK, IKBKG, IL1A, IL21R, IL40, IRX4, ISM2, ITGA10, ITGB7, ITIH6, ITPKA, IZUMO3, KANK3, KCNK4, KCNRG, KLK11, LGALS2, LHB, LRRIQ3,
LTB, MAG, MAGEA2, MEOX2, MEST, MINDY3, MMD, MOGAT2, MR1, MRPL18, MTOR, MZB1, NEURL3, NIBAN3, NOXA1, NPBWR1, NRSN1, NTRK2, NUDT16L1, NUTM2A, NYX, OC90, OLAH, OR14A16, OR1L8,
OR56A4, OTOGL, P2RX3, P2RX7, P2RY4, PABPC1L2A, PABPC1L2B, PAGE4, PATE1, PCDHA11, PHPT1, PKDREJ, PLA1A, PLA2G2C, PLG, PMCH, PPIH, PRAM1, PRR22, PRSS57, PSG6, PSG8, PSMA8, PTGER4, PTGR2,
PTGS1, PTH, RAD51AP2, RALGDS, RBM4, REEP6, RFPL2, RGS21, RHOBTB2, RIMBP2, RIN1, RNF17, RSPH10B2, RSPO1, RSPO3, SERPINB5, SIGLEC9, SLA2, SLC10A6, SLC12A5, SLC25A45, SLC38A5, SLC9D1, SMIM10L2A, SPAAR,
SPATA3, SPINK13, SPMIP9, SQOR, SST, STK11IP, STMN3, TCF25, TCHH, TCN1, TEAD4, TG, THSD8, TIMD4, TLE6, TMEFF1, TMEM150B, TMEM179, TMEM215, TMEM217, TMEM225B, TMEM52B, TMEM86A, TMEM86B, TMPRSS7,
TNFRSF13B, TPTE, TRPV2, TSG101, TSTD2, TTBK1, UBA52, UBE2QL1, UCP2, UGT1A9, VIM, VPREB3, WNT10B, XAF1, ZNF414, ZNF662, ZPBP
